LJP006 MCF10A 24H-WYE-125132-1.11
Homo sapiens, Enrichr library LINCS L1000 Chem Pert

Set type: genes differentially expressed after treatment with a drug or compound
Resource: https://clue.io/

Up-regulated or higher (168):
ABCA1, ABCC3, ACTA2, ADIRF, AHNAK, AHNAK2, ALCAM, ALDH3B1, AMIGO2, ANXA4, APOD, ARMCX2, ATP2B1, BASP1, BNIP3L, BTG1, C14orf132, C1RL, CAMLG, CAPN1, CBLB, CCNG2, CD55, CDK19, CIAO3,
CIRBP, CRIP1, CST1, CYTH1, DAB2, DDAH2, DEPP1, DIAPH2, DKK1, DNAJB2, DSP, DUSP1, DUSP4, EFNA1, EGFR, EMP1, ERBB2, EZR, FLNB, FN1, FOLR1, FXR1, FZD7, GAA, GATA3,
GDI1, GOLGA8A, GPX4, GRN, GSN, H2AC25, HBP1, HIGD2A, HLA-DQA1, HMGA2, IDS, IDUA, IGBP1, IGF2BP2, IGFBP6, IL18, ITGA3, ITGAV, ITGB4, ITGB5, ITGBL1, ITPR3, JUP, KCNN4, KDM5A,
KDM5B, KIF2C, KLF2, KLF4, KLHL24, KRT19, KRT7, KYNU, LAMA3, LAMB2, LAMB3, LAMC2, LAMP2, LBH, LDOC1, LETMD1, LGALS3, LOX, LTBP2, LTBP3, LXN, MAFF, MAP4K4, MARCKS, MET,
MGLL, MTMR11, MTSS1, MUC1, NDRG1, NMRK1, NOL3, NPC1, NPEPL1, NRIP1, NT5E, OGT, OPTN, ORAI3, PAPSS2, PDGFC, PDLIM1, PDZK1IP1, PGLS, PILRB, PNRC1, POLD4, PPL, PRAF2, PSAP,
PTK2B, RARRES1, RGL2, RNF44, RPL31, RPS6KA2, RRAS, RSRP1, RTL8C, SEMA3C, SERPINE1, SH3BGRL, SLC35E2B, SLC67A1, SLC7A7, SMPDL3A, SNCA, SOD2, SOX4, SPATA20, SPINT1, SQSTM1, SULF1, SYT17, TCEAL4,
TFPI, TFPI2, TGM2, TM4SF1, TNFAIP2, TNIP1, TP53I3, TPP1, TSC22D3, TUBA1A, VAT1, VEGFC, WDR13, WDR45, WNK1, YPEL5, ZC2HC1A, ZNF277

Down-regulated or lower (158):
AURKA, HELLS, ANP32E, KPNA2, SNRPD1, RFC2, EXO1, GINS3, MCM7, TYMS, GABBR2, MYBL2, MCM6, CYCS, DCXR, DLK1, CDK2, HSPH1, TK1, CXCL8, TRIP13, PRKCB, PHGDH, CDC25A, ASF1B,
ARG2, AUNIP, CCNA2, DSCC1, C1QBP, UCHL5, RPA2, AURKB, RFC3, ITGAE, BCHE, ESPL1, SLC19A1, FOXM1, GALNT3, DHFR, PLK1, FANCI, TMPO, CKS1B, PLS1, STRA13, RRM2, TFDP1, CSE1L,
TIMELESS, LBR, MCM3, EZH2, PCLAF, LSM3, GAL, MCAM, POLE2, SNRPB, DBF4, SUB1, SORD, MLEC, DNMT1, BIRC5, H2AX, GINS1, SPP1, RNF138, CDC45, LSM4, BST2, NPY, PRIM1,
SUV39H1, NEMP1, MCM4, CENPU, KIF18B, MAD2L1, NOP56, PPIF, SRM, FEN1, GPM6B, POLR3G, SKP2, RRM1, GTSE1, LRIG1, TSPAN8, POLR1G, DDIT4, ATAD2, HMGB2, MCM2, NUSAP1, SDF2L1, TIPIN,
MYCBP, KIF20A, CEACAM1, UBE2S, ZWINT, RPA3, CCNF, DTL, TMEM97, POLR3K, TFAM, MIS18A, CDC20, LMNB2, LRRC17, KAZN, FASTKD5, CDC7, VRK1, CKS2, SCARB1, TDO2, BDH1, HAT1, PRC1,
RFC4, RANBP1, FGFR3, CDC6, LRRC59, LIG1, LAMP5, POP5, PFAS, GINS2, RFC5, SNRNP25, PARP2, OIP5, BAG2, GGCT, YKT6, VSNL1, TACC3, PMAIP1, MCM10, MCM5, NCAPG2, LEF1, MICB,
TPX2, RFWD3, BRCA1, CDK1, H4C3, LTF, RCAN2, LMNB1
